# Selegiline

Organism: Homo sapiens
Source: Enrichr library LINCS L1000 Chem Pert Consensus Sigs
Set type: genes differentially expressed after treatment with a drug or compound
Resource: https://maayanlab.cloud/sigcom-lincs/#/Download

Up-regulated or higher (248):
TSPAN12, TRAPPC3, ADGRL3, TBCD, IDH2, EPHA4, ENC1, ELK3, ANPEP, GALNT11, NDUFA5, REV3L, SPP1, TRIB2, PDGFRA, PNMA1, UBE2M, EDEM1, CDK2AP1, TNC, ANKRD17, LOX, AKAP7, PERP, TAF6,
ACTN4, PILRB, HMGB1, GEM, MS4A6A, DLD, F13A1, CXCL2, ECI2, MYC, CCL18, MPC2, TRRAP, PFN2, PIK3R1, LBH, SATB2, AGAP1, GNAS, ADAMTS1, PTER, CHPT1, MPP1, NPY, PTN,
SLC15A2, MAGEA3, CRY1, GNA11, RCAN1, MICALL1, AKR7A2, CKB, PLTP, CHI3L1, ABL1, LYN, CEACAM1, PTTG1, CLDN4, MSRA, SLC26A2, S100A8, TXNIP, NPR3, PUS7, SSX1, LTF, CD38, SOCS1,
COG5, SLA, FASN, PPL, CXCL3, TGFB1, FKBP11, DUSP5, GAS1, TGFBR3, TPSB2, IGFBP5, HPGDS, HMGN3, CD164, GABRP, EMX2, CHST12, BCHE, S100A9, PIEZO1, KIF20A, FAM3C, CTSG, UBE2S,
KCNN2, COCH, MAN1C1, SLC4A4, GUCY1B1, MED24, OGFOD3, PAXIP1, CHST2, PRMT1, POSTN, P4HA1, SLC39A4, LIF, CPM, PDPK1, AMDHD2, CENPU, COL4A5, UBL3, MXRA7, PTP4A3, IPCEF1, TMEM158, EFNB2,
TYMS, GRAMD4, NSMF, SDC3, NUP205, CASP10, CCN3, GZMB, FBN2, WASL, STXBP2, ANKRD10, SUCLG2, ACTN1, VAV3, NAMPT, SUB1, SREBF1, ID4, P4HTM, NUSAP1, CSGALNACT1, GPR37, SPRY1, BAG2,
TENT5C, CPSF1, UAP1, CDC20, PLAGL1, DSP, TRIP6, STK26, PKM, HES1, MGAT2, LRBA, NFIL3, PRSS8, PRDX4, ARL6IP5, PRKAR2B, MAGED1, ID2, MT1X, KRAS, MAP2K2, S100A2, CREB1, GNG10,
COLEC12, PPIC, RORA, RARRES1, SLC2A4RG, LSR, YBX3, KANK2, AMD1, ACADVL, CCNA2, PLPP3, EIF4A3, HOXB2, ATP2B4, PLBD1, HOXA11, PTP4A1, NAA15, PROM1, SMARCA4, LMO4, PHACTR2, TMEM168, TRPM4,
PRKCB, SMAD7, TXLNA, ING3, PMP22, TSPAN4, UGCG, LRIG1, MRPL12, ITK, ANKRD36, HAS2, MRTFB, IPO5, ANP32E, NIPSNAP2, SFRP1, POU2AF1, PXN, SCARA3, TLK1, SLC25A11, TPSAB1, TIMM22, ATP5MF,
IL2RB, SMTN, ZNF274, CTSC, NBPF10, VTCN1, NID2, SPART, ADAMDEC1, OLFM4, HDDC2, CRYL1, PCOLCE2, JAG2, ID1, CYCS, DLGAP5, CTSV, ARPC1B, LDLRAD4, NCAM1, RXRA, TCERG1

Down-regulated or lower (243):
ABHD6 ABLIM1 ACOX2 ADAM17 ADGRG2 ADGRG6 ADIRF AKR1B10 ALCAM ALDH5A1 ALPK1 ANO1 ANOS1 AOPEP APBB2 APOBEC3A AQP9 ARNT2 ASS1 ATF3 ATP1A2 ATP5MC2 ATP8B1 ATP9A AVEN
BCAP31 BCAR3 BCAT1 BEX1 BID BIRC3 BTF3 BTG3 C4BPA CA2 CACNA2D2 CADM1 CALML5 CARD10 CARMIL1 CCNB1 CD40 CDKN1A CDO1 CEACAM6 CEMIP CES1 CLIC4 CNIH4 COL10A1
COLEC11 CPB2 CPE CRK CST1 CST4 CTTN CYB5R2 CYP2C18 CYP4B1 DDRGK1 DFFA DKK1 DKK3 DMAC2L DNAJA1 DPYSL3 DSG1 DSTN EDF1 EDIL3 EEF1A2 EIF2S3 EIF4EBP1 EIF5
EIF5A EMP2 ESR1 EZR F2RL1 FBXO2 FBXO21 FBXW12 FCN3 FGG FNBP1L FOSB GAB2 GALNT6 GAPDH GAREM1 GDPD5 GNAQ GPC3 GPR137B GPX2 GRHPR HAL HAPLN1 HAUS2
HBB HNRNPH3 HOXD1 HSD17B7 HSPA6 HSPA8 HYAL1 HYOU1 IFI27 IFRD2 IL1R2 ITGB1BP1 KCNK12 KLF6 KLK10 KRT13 KRT14 KRT18 L1CAM L1TD1 LAMP5 LAPTM4A LEFTY1 LMCD1 LPL
LSM5 LTB LYZ MAL MAP3K7CL MARCKS MCAM MGLL MID1IP1 MKKS MMP3 MOCOS MRPL18 MSLN MTUS1 MX1 MYO1B NAP1L1 NAV2 NDUFB4 NEBL NMNAT2 NOD2 NPTX2 NSDHL
NT5C2 NUDT9 NVL PAPSS2 PAWR PCK2 PEA15 PELI1 PHLDA1 PLA2G4A PLEKHM1 PLLP POLR1B POLR2I PON3 PPFIBP2 PRELP PRPF4 PRR11 PSAP PSAT1 PTHLH PTTG1IP QPCT RAB32
RAPGEF5 RARRES2 RBM34 RBP1 RCBTB2 RCN1 RGS3 RGS5 RPS17 RSL1D1 RXYLT1 S100P SARAF SCG5 SCUBE2 SERINC5 SERPINA3 SERPINA5 SERPINB1 SHB SLC12A2 SLC1A1 SLC1A4 SLC39A8 SLC7A7
SLCO3A1 SNAP25 SNX7 SORL1 SPR SPRR3 SRD5A1 STK10 STMN2 SUSD4 SYBU SYNPO TAOK1 TBC1D30 TCEA1 TCEAL2 TCF7 TCP1 TFF1 TGFB2 THBD THBS2 TNFRSF21 TNNC1 TPM2
TPM4 TRAF5 TRIB3 TSC22D1 TUBB2B TXN U2AF1 UGT2B15 UGT2B28 UGT2B4 UQCRB WDTC1 XPOT ZBTB20 ZFAND5 ZNF160 ZNF611 ZNF721
